CPC019 PC3 24H-BRD-K33045404-10.0
Homo sapiens, Enrichr library LINCS L1000 Chem Pert

Set type: genes differentially expressed after treatment with a drug or compound
Resource: https://clue.io/

Up-regulated or higher (50):
FGA ARID1A GREM1 HDAC6 ATF1 GADD45B CEP85 ST3GAL6 APEH NR2F6 APOE DUSP22 NOS3 CA4 UGT8 ATP13A1 CLDN7 LEPR PLS1 ARHGAP19 OR2B2 ITGB3 DYNC1LI2 HNRNPH3 AMDHD2
RNASEH2A ATP6V0C OSBPL7 KAT2B PHGDH CLEC4A CD40 INO80B ARHGAP22 CADM4 DLEC1 ADH5 CAPRIN1 ADSL PLXNA1 PSIP1 FERMT2 ATP1A1 CCDC144A CEP72 PNLIPRP2 PTK2B HBB ATP2B1 C6orf15

Down-regulated or lower (19):
APOC4, ASGR2, AXIN1, BRCA2, BZW1, CCDC81, CNOT4, COASY, DNASE1L1, EED, FBN1, FGF2, GAS2, MAPKAPK2, TPD52L2, ZNF787, ZNHIT3, ZSCAN16, ZZEF1
